Gene list: CPC006 LOVO 6H-pi 103 hydrochloride-11.1
Species: Homo sapiens
Database: Enrichr library LINCS L1000 Chem Pert
Set type: genes differentially expressed after treatment with a drug or compound
Resource: https://clue.io/

Up-regulated or higher (70):
- ACTG1 (actin gamma 1)
- ADK (adenosine kinase)
- ADRA1D (adrenoceptor alpha 1D)
- ALDOC (aldolase, fructose-bisphosphate C)
- ANKMY1 (ankyrin repeat and MYND domain containing 1)
- AP3S2 (adaptor related protein complex 3 subunit sigma 2)
- ARHGAP33 (Rho GTPase activating protein 33)
- ARRB2 (arrestin beta 2)
- ASCC3 (activating signal cointegrator 1 complex subunit 3)
- ATP2A3 (ATPase sarcoplasmic/endoplasmic reticulum Ca2+ transporting 3)
- BABAM2 (BRISC and BRCA1 A complex member 2)
- BIRC2 (baculoviral IAP repeat containing 2)
- BLNK (B cell linker)
- BLOC1S1 (biogenesis of lysosomal organelles complex 1 subunit 1)
- BTN3A2 (butyrophilin subfamily 3 member A2)
- CACNG4 (calcium voltage-gated channel auxiliary subunit gamma 4)
- CACNG5 (calcium voltage-gated channel auxiliary subunit gamma 5)
- CAPN1 (calpain 1)
- CCDC92 (coiled-coil domain containing 92)
- CCNA2 (cyclin A2)
- CD3G (CD3 gamma subunit of T-cell receptor complex)
- CD4 (CD4 molecule)
- CEP85 (centrosomal protein 85)
- CGA (glycoprotein hormones, alpha polypeptide)
- CLEC16A (C-type lectin domain containing 16A)
- COMMD4 (COMM domain containing 4)
- COMT (catechol-O-methyltransferase)
- CTDSP2 (CTD small phosphatase 2)
- CTTN (cortactin)
- DENR (density regulated re-initiation and release factor)
- DNAH3 (dynein axonemal heavy chain 3)
- DSP (desmoplakin)
- DYRK1B (dual specificity tyrosine phosphorylation regulated kinase 1B)
- EBNA1BP2 (EBNA1 binding protein 2)
- EBP (EBP cholestenol delta-isomerase)
- ELK1 (ETS transcription factor ELK1)
- ELK4 (ETS transcription factor ELK4)
- EPB41L1 (erythrocyte membrane protein band 4.1 like 1)
- ERG28 (ergosterol biosynthesis 28 homolog)
- FDFT1 (farnesyl-diphosphate farnesyltransferase 1)
- FLNA (filamin A)
- FLT1 (fms related receptor tyrosine kinase 1)
- GNL3L (G protein nucleolar 3 like)
- HBB (hemoglobin subunit beta)
- HDGFL3 (HDGF like 3)
- HEATR1 (HEAT repeat containing 1)
- HERC5 (HECT and RLD domain containing E3 ubiquitin protein ligase 5)
- HESX1 (HESX homeobox 1)
- HNF4A (hepatocyte nuclear factor 4 alpha)
- HNRNPUL2 (heterogeneous nuclear ribonucleoprotein U like 2)
- HOMER2 (homer scaffold protein 2)
- IL12A (interleukin 12A)
- IL13RA1 (interleukin 13 receptor subunit alpha 1)
- IL6ST (interleukin 6 cytokine family signal transducer)
- IPO13 (importin 13)
- ITGB6 (integrin subunit beta 6)
- KIAA0753 (KIAA0753)
- KIF2C (kinesin family member 2C)
- LOC644450
- MAPRE2 (microtubule associated protein RP/EB family member 2)
- NFIB (nuclear factor I B)
- NNT (nicotinamide nucleotide transhydrogenase)
- RAC2 (Rac family small GTPase 2)
- SCRN1 (secernin 1)
- SPAG1 (sperm associated antigen 1)
- SUGCT (succinyl-CoA:glutarate-CoA transferase)
- TAX1BP1 (Tax1 binding protein 1)
- TIAM1 (TIAM Rac1 associated GEF 1)
- TLCD3A (TLC domain containing 3A)
- ZWILCH (zwilch kinetochore protein)

Down-regulated or lower (80):
- ARID4B (AT-rich interaction domain 4B)
- GTF2E1 (general transcription factor IIE subunit 1)
- APOC1 (apolipoprotein C1)
- RACGAP1 (Rac GTPase activating protein 1)
- SLC35F6 (solute carrier family 35 member F6)
- HNRNPH2 (heterogeneous nuclear ribonucleoprotein H2)
- DBH (dopamine beta-hydroxylase)
- CYCS (cytochrome c, somatic)
- ENDOU (endonuclease, poly(U) specific)
- SPDEF (SAM pointed domain containing ETS transcription factor)
- ADH5 (alcohol dehydrogenase 5 (class III), chi polypeptide)
- PYGL (glycogen phosphorylase L)
- AHCYL2 (adenosylhomocysteinase like 2)
- LAMP2 (lysosome associated membrane protein 2)
- LOC145678
- RPA1 (replication protein A1)
- WNT7A (Wnt family member 7A)
- COL4A3 (collagen type IV alpha 3 chain)
- FPGS (folylpolyglutamate synthase)
- BTD (biotinidase)
- CD40 (CD40 molecule)
- ADAMTS7 (ADAM metallopeptidase with thrombospondin type 1 motif 7)
- NR3C1 (nuclear receptor subfamily 3 group C member 1)
- EED (embryonic ectoderm development)
- EDA2R (ectodysplasin A2 receptor)
- IREB2 (iron responsive element binding protein 2)
- ZNF407 (zinc finger protein 407)
- ABCC8 (ATP binding cassette subfamily C member 8)
- RREB1 (ras responsive element binding protein 1)
- AJAP1 (adherens junctions associated protein 1)
- NIBAN1 (niban apoptosis regulator 1)
- FNDC3A (fibronectin type III domain containing 3A)
- AIMP2 (aminoacyl tRNA synthetase complex interacting multifunctional protein 2)
- KCNH4 (potassium voltage-gated channel subfamily H member 4)
- CDK10 (cyclin dependent kinase 10)
- CD84 (CD84 molecule)
- KCNK5 (potassium two pore domain channel subfamily K member 5)
- TBC1D1 (TBC1 domain family member 1)
- DYNC1LI2 (dynein cytoplasmic 1 light intermediate chain 2)
- CUL4B (cullin 4B)
- PWP1 (PWP1 homolog, endonuclein)
- ECEL1 (endothelin converting enzyme like 1)
- SNHG32 (small nucleolar RNA host gene 32)
- CHAT (choline O-acetyltransferase)
- RGS5 (regulator of G protein signaling 5)
- CAPG (capping actin protein, gelsolin like)
- CHMP6 (charged multivesicular body protein 6)
- LAG3 (lymphocyte activating 3)
- ATP6V0A1 (ATPase H+ transporting V0 subunit a1)
- CDC14A (cell division cycle 14A)
- WSB2 (WD repeat and SOCS box containing 2)
- ANAPC5 (anaphase promoting complex subunit 5)
- IGFBP1 (insulin like growth factor binding protein 1)
- CACNA1I (calcium voltage-gated channel subunit alpha1 I)
- AKAP13 (A-kinase anchoring protein 13)
- CENPN (centromere protein N)
- ERO1A (endoplasmic reticulum oxidoreductase 1 alpha)
- ADAM28 (ADAM metallopeptidase domain 28)
- RAB11B (RAB11B, member RAS oncogene family)
- AIP (AHR interacting HSP90 co-chaperone)
- NR3C2 (nuclear receptor subfamily 3 group C member 2)
- IGF1R (insulin like growth factor 1 receptor)
- DPYSL4 (dihydropyrimidinase like 4)
- APRT (adenine phosphoribosyltransferase)
- PRL (prolactin)
- PUS7L (pseudouridine synthase 7 like)
- MYO1F (myosin IF)
- ID4 (inhibitor of DNA binding 4)
- APOOL (apolipoprotein O like)
- CDS1 (CDP-diacylglycerol synthase 1)
- NOP14-AS1 (NOP14 antisense RNA 1)
- CFAP68 (cilia and flagella associated protein 68)
- ATP6V0E1 (ATPase H+ transporting V0 subunit e1)
- KIR3DL1 (killer cell immunoglobulin like receptor, three Ig domains and long cytoplasmic tail 1)
- ABHD2 (abhydrolase domain containing 2, acylglycerol lipase)
- REEP4 (receptor accessory protein 4)
- NPAS2 (neuronal PAS domain protein 2)
- ZNF862 (zinc finger protein 862)
- ABCC6 (ATP binding cassette subfamily C member 6)
- SMC4 (structural maintenance of chromosomes 4)
